Gene list: A549 AR-42 1ΜM 24H
Species: Homo sapiens
Database: Enrichr library Sciplex Drug Perturbation Signatures 2025
Set type: genes differentially expressed after treatment with a drug or compound
Resource: https://jaspar.elixir.no/

Up-regulated or higher (499):
AAGAB, ABCA5, ABL2, ABLIM2, ABTB2, ABTB3, ACAP2, ACSBG1, ACSL3, ACSL4, ACTG1, ACTN4, ADAM10, ADAM17, ADGRG6, ADIPOR2, AFF1, AFTPH, AGFG1, AGTPBP1, AKAP13, AKR1B1, AKR1C2, AMN1, ANGPTL4,
ANKRD27, ANXA1, AP1G1, AP1S3, APBB2, APLP2, APP, AREG, ARF4, ARHGAP12, ARHGAP26, ARHGAP5, ARHGAP9, ARID5B, ARIH1, ARL8B, ARMH1, ATAD1, ATL2, ATP1B1, ATP2B4, ATP6AP2, ATP6V0A1, ATP6V0D1, ATP6V0E1,
ATP6V1A, ATP6V1D, ATP8B1, AUTS2, BABAM2, BCL2L1, BCO2, BIRC3, BMERB1, BSG, BZW2, CAB39, CADM1, CADM2, CALCOCO1, CALM1, CALR, CALU, CAVIN1, CCDC148, CCDC47, CCDC88A, CCN1, CCN2, CCNYL1,
CCSER2, CD2AP, CD46, CD59, CD81, CEACAM20, CEMIP2, CHKA, CHST11, CLEC16A, CLPTM1, CLTC, CLU, CMIP, CNKSR3, COL26A1, COPA, COPB1, COX6A1, CPEB4, CPM, CRIM1, CSNK1G3, CSRP1, CTSD,
CYP24A1, CYTH3, DAAM1, DAD1, DCBLD2, DDIT3, DENND4A, DHCR7, DHRS2, DHTKD1, DKK1, DLGAP4, DNAH12, DNAJA1, DNAJC1, DNER, DNM3, DOCK4, DOK7, DPYD, DUSP5, EDA, EEA1, EEF2, EGFL7,
EGFR, EGLN3, EIF4G3, ELF3, ELL2, ELOVL5, EML4, EML6, ENOX1, EPAS1, ERGIC1, ESYT1, EXOC6B, EXT1, EZR, FAM13B, FAM81A, FAT1, FBXL2, FBXL20, FDFT1, FGD4, FGD6, FLNA, FLNB,
FMNL2, FNDC3B, FOXO1, FRMD5, FRYL, FTH1, FTL, GABRB3, GCC2, GCLC, GDA, GDE1, GLS2, GMCL1, GOLGA4, GOLGB1, GPRC5A, GRB2, GSK3B, GSTP1, GTF2A2, GTF2B, GTF2IRD1, H2AC6, H2BC5,
H3-3B, H4C8, HADHA, HADHB, HEATR5A, HECTD4, HERC1, HERC4, HIF1A, HKDC1, HLA-E, HLTF, HM13, HMOX1, HOMER2, HSP90B1, ID2, IDH1, IDI1, IGF2R, IL18, IL6ST, INPP4A, INSIG1, ITGAV,
ITPRID2, JAK1, JPT1, KATNBL1, KCNH7, KDM4A, KDM5B, KIDINS220, KIF5C, KMT2C, KRT19, KRT20, KRT8, KTN1, LAMP2, LDLR, LGALS1, LIMA1, LMCD1, LMTK3, LPIN1, LRBA, LRRFIP1, LYST, MACROD2,
MAGT1, MAP3K2, MAPRE2, MARCKS, MARK3, MBNL1, MBNL2, MCU, METAP2, MFGE8, MGST3, MICU1, MIER1, MINDY2, MLEC, MLF1, MLLT3, MMAB, MRPL13, MUSK, MYCBP2, MYH14, MYH9, MYO1B, MYO1E,
NABP1, NAV2, NBEAL1, NCEH1, NDUFA2, NEBL, NECTIN3, NEDD4L, NEDD9, NEMF, NFKBIZ, NHERF1, NME7, NOCT, NPC1, NPTN, NR2F2, NR6A1, NT5C2, NUBPL, OGDH, OS9, OSBPL8, OSBPL9, OTUD7A,
P4HB, PABPC1, PALLD, PANK3, PAPSS2, PARP16, PBXIP1, PCBP3, PCLO, PCNX2, PCYOX1, PDK4, PDZD8, PEAK1, PEG10, PGPEP1, PHF14, PHLDB2, PIBF1, PICALM, PIGM, PIK3C2A, PIP5K1A, PKM, PLCB4,
PLD3, PLEKHB2, PLK2, PLOD2, POLR2L, PPARG, PPFIBP1, PPM1E, PPM1G, PPP1R21, PPP2R2A, PPP3CA, PRAG1, PRDX1, PRKCB, PRKCSH, PRSS23, PTEN, PTGES2, PTGR1, PTMS, PTPN1, QTMAN, RAB11FIP1, RAB1A,
RAB31, RAB7A, RABEP1, RABGAP1, RABGAP1L, RALGAPA2, RARS1, RASAL2, RB1CC1, RBM15, RBM20, RDX, RERE, RHOA, RIC1, RIOK3, RND3, RNF111, RNF149, RNF24, ROBO1, ROCK2, RORA, RPL18, RPL23,
RPL27, RPL28, RPL38, RPL3L, RPLP0, RPLP1, RPS21, RPS3, RPS5, RTN3, SAMD4A, SAMD4B, SARAF, SBF2, SBNO1, SCD, SCGB1D1, SEL1L, SELENOI, SEMA3C, SEPTIN10, SEPTIN6, SERPINB1, SERPINB9, SERPINE1,
SERTAD2, SEZ6L2, SFMBT2, SFTPA2, SHROOM3, SKAP2, SKIC3, SKP1, SLC2A3, SLC35D4, SLC38A1, SLC38A2, SLMAP, SMAD3, SMG1, SMYD3, SNAPC1, SND1, SNX29, SOAT1, SPAG9, SPATA17, SPIDR, SPRED2, SPTAN1,
SPTBN1, SQSTM1, SREBF1, SRGAP1, SRRM3, SSBP2, SSH2, SSR2, STAT1, STAT3, STC1, STOM, STRBP, STT3B, STYXL1, SUCO, SYAP1, SYP, SYT1, SYTL2, TANC2, TAOK3, TASP1, TAX1BP1, TCF7L2,
TEAD1, TES, TEX14, TFPI2, TGFB2, TGFBR2, TGIF1, TGM2, THEM4, TIMP2, TJP1, TMBIM6, TMEFF2, TMEM135, TMEM178B, TMEM245, TMEM41B, TMTC2, TMTC3, TNFRSF10B, TNIK, TOM1L2, TOR1AIP2, TPI1, TPM3,
TPR, TRAPPC9, TRIM37, TRIM66, TRIO, TSC22D2, TTC7A, TXN2, TXNIP, TXNRD1, TYW1B, UACA, UBA1, UBAC2, UBB, UBE2E2, UBE2H, UBR3, UGCG, URB1, USP15, USP25, USP49, USP53, USP8,
USP9X, VCL, VDAC2, VEZT, VMP1, VPS13C, VPS53, VTI1A, WASHC4, WDPCP, WIPF2, WSB1, WWC1, XPR1, YWHAB, YWHAG, YWHAZ, ZER1, ZFAND5, ZFP90, ZKSCAN1, ZNF217, ZNF367, ZSWIM6

Down-regulated or lower (500):
GMDS, NRP1, STAG2, GOSR1, BMPR1B, POLA1, CLASP2, PPP1R9A, CDKAL1, OSBPL10, TRIM33, HP1BP3, AKT3, BRCA1, AGR2, DOCK5, GRAMD1A, XRCC5, DDX56, VRK1, MYADM, MAP7, CD44, NETO2, CAPN2,
NCOA2, KIF4A, ANKRD11, CENPF, PCDH9, THSD7A, TOP2A, IQCB1, JMJD1C, CACNA1D, LIMS1, PUM2, HIPK2, SLC22A3, FANCI, MAP4, TNPO3, GEN1, YWHAE, SLC12A2, TAOK1, SHANK2, EIF2AK2, NAMPT, KYNU,
PTPRM, HACD2, ASH1L, CANX, LRP10, OPA3, ITFG2, IPO7, DENND1A, TMPRSS4, THSD4, TCP11L1, MLXIP, SIPA1L3, ANXA4, FNBP4, CHD9, NCOR2, GCLM, SPECC1, CTCF, NTRK3, ATE1, MSI2, VPS35L,
ARFGEF2, GPC6, PRKCA, SUCLG2, PMEPA1, METTL16, RSPO3, ERC2, AKR1C3, NCAPG2, FCHSD2, SLC45A4, DIS3L, CDC27, RNF19A, TPM4, CREBBP, CPLX2, ARID1B, TNS3, COMMD10, RAPGEF1, ARB2A, CPEB2, HSPA8,
PPP6R2, SRPK2, BICC1, PHF21A, PUS7, ALDH3B1, RPS16, GPR135, NRCAM, CNTNAP3B, ZNF280D, NAP1L4, CA12, USP7, PDXK, DST, PDE1C, MUC5B, SEPTIN7, WNK1, CDK5RAP2, GBE1, CENPE, BAZ1B, MYO18A,
TTC28, RBM39, LGR4, CSGALNACT1, ADNP, BAZ2B, FOXP1, IQGAP1, ASAP1, NCOR1, DNAJC5, UBTF, CUX1, DNAJC22, EBF1, ATXN7L1, ENO1, NAA25, THADA, BRAF, IGF2BP3, CD109, PDIA3, MCPH1, TMOD3,
DNAJC7, IGSF1, LPGAT1, KRT18, RNF213, ANLN, DUSP16, SLC3A2, AOPEP, MCM8, FILIP1, KNL1, DSTN, USP3, ALDH3A2, SMC4, LAMB1, TLK1, POC1B, TBC1D8, NPAS2, CUEDC1, NRG1, R3HDM1, KIF18B,
KIF13A, SFPQ, NFATC2IP, ATRX, RIN2, TFDP2, CENPP, ZRANB3, SH3PXD2A, ZFR, BRIP1, RPL30, XPO1, ARHGAP24, MTHFD1L, TACC2, RPS19, FAM107B, GALNT15, BAIAP2L1, MPHOSPH9, ASXL1, SETD2, NSD1, HDAC8,
ARID1A, LRP8, BPTF, HNRNPU, UTRN, SON, FBXL17, CNTNAP3, PDE7B, VCAN, ILF3, CDR2, ANP32A, AKR1C1, PARD3B, HDGFL3, ZNF618, PDE4D, TNPO1, HECW1, SRRM2, SETBP1, ASPM, TAF15, PCED1B,
TESC, SHLD1, SLC25A43, PACS1, CNTN1, GPATCH8, ABCC1, TRIM56, EFNA5, BCAS3, PDE3A, CDK13, RFWD3, TCF25, SUMF1, NEDD4, GNB1, CCND1, TUBA1B, ATAD5, ATM, PTPRJ, ECPAS, ANXA2, DOCK1,
TAPBP, N4BP2L2, CSTPP1, SCAF11, TMSB10, SLC35F3, RBPMS, CLIP1, ANTXR1, CENPK, RSF1, NIPSNAP2, KRT81, GRAMD1B, GPCPD1, MISP, IGF1R, KANK1, CBX5, POLK, HCFC1, RPH3AL, SPATS2L, DGKD, NUP107,
EXOC4, UBA2, FANCA, TSPAN14, UCK2, PITPNC1, NFIA, IKBIP, METTL8, GNAQ, PAPPA, ABCC3, FBXO17, TACC1, EPB41L1, BDP1, ZNF652, RFX7, FANCC, IGSF11, ASPH, ATAD2, TCF12, ABCC4, ADGRA3,
FCGBP, CKAP5, YAP1, TNFAIP8, MCM4, SMIM44, CRTAP, ITGB5, DIAPH2, CSE1L, TCERG1, ZBTB38, HSP90AB1, PA2G4, TUBB, EGLN1, KIF14, FRMD3, SPPL2A, ENOSF1, AGO2, COP1, PDE8A, TMPO, CEP112,
AKR1B10, PCDHB16, ACER3, TFCP2, SLC7A5, PPIB, LARP1, USP34, DHDDS, CLDN2, HSP90AA1, MEGF9, CP, ERC1, PRC1, SPATS2, PPIG, JUP, DAPK1, MKI67, ECT2, GPX2, ARID2, GTF2I, LRMDA,
PTCD3, ZNRF3, PLCH1, TTC17, ARHGEF2, LDHA, PTPRG, EDN1, NOP58, LHFPL2, STIL, EHBP1, HUWE1, PLEC, ATAD2B, DNM1, DIAPH3, RBL1, MPG, EVA1C, URI1, FAM222B, HDGF, CACNA2D1, NEIL3,
PDE10A, ARHGAP11B, MTUS1, KRT7, MUC5AC, ATP9A, TPX2, IGFBP4, HERC2, PRRC2B, DSPP, ALDH1A1, LRRK1, SLC7A11, ANP32B, TNRC18, KPNB1, FADS2, ZBTB20, MGST1, TFPI, BMPR2, NSD2, SNRNP70, CAMK2D,
ZNF609, MED13, SFXN5, GNE, DOCK10, WWTR1, UTP20, PIR, HELLS, PDE4B, MLPH, TMCC1, PHGDH, P3H4, NFAT5, NF1, KIF11, MAP3K20, RBM47, GAPDH, HGD, DSG2, PHACTR4, MYO10, ETV6,
PARD3, WDFY3, PON2, PKN2, RPL23A, PRPF8, TBC1D5, SENP6, TM9SF3, TMEM65, PTPRA, DTL, SLC39A11, LRP5, MAML3, SRSF4, PRELID2, MTA3, ACTR3, WWOX, CNTLN, COL5A2, LPP, SEPTIN9, KANSL1,
BCAS1, MYOF, PRR11, EIF4G2, GCNT2, ABCC2, DIP2B, DHRS3, TBL1X, DENND5B, TMEM117, SRC, NUCKS1, C5, RHPN2, OPHN1, ZFX, CTBP2, TP63, HNRNPUL1, TM4SF20, MYO5C, ELMO1, IGF2BP1, ARHGEF28,
LARGE1, PRKDC, LIN52, RBFOX3, KLF3, ALDH3A1, SLC4A7, RAPH1, IMMP2L, VIM, PFN1, MED13L, LITAF, ST6GAL2, TRIP12, AMIGO2, SH3D19, ZFHX3, ZNF638, GPRIN3, AVL9, PATJ, TUBB4B, KIF21A, RBFOX2
